Organism: Homo sapiens
Source: Enrichr library LINCS L1000 Chem Pert
Set type: genes differentially expressed after treatment with a drug or compound
Resource: https://clue.io/

Up-regulated or higher (70):
CTSL CDKN1A ZFP36L1 CX3CL1 PRSS8 PRNP PTPRK ALDH2 INSIG1 SLC2A3 CYP51A1 SCPEP1 MAFF SQLE CAPG SQSTM1 FDFT1 AACS PERP FXYD2 SCD GPNMB TSC22D3 VAT1 IDI1
CD55 MET SFN EBP WIPI1 RAP1GAP GLRX LSS NTRK2 HMGCR IDS CXCL13 LGALS1 BHLHE40 CTSH GLS LGALS3 IGF2BP3 CTSA DDIT3 UGDH AMIGO2 GABRP FDPS MSMB
RAP2A SIRT3 HERPUD1 SFRP1 DNAJB9 H1-0 HMGCS1 NSDHL ALDOC SGK1 HMOX1 DDIT4 MVP MSMO1 ATF3 RABAC1 SLC2A6 FADS1 LDLR RHOQ

Down-regulated or lower (26):
ASPN, CASP6, CXCR4, LOXL1, SUV39H1, RBP1, RPP38, THAP12, PRKACB, MMP9, CLNS1A, XIST, ZIC1, PLAT, COL1A2, H2AX, IGFBP2, ADH5, PARP1, ARHGDIB, SMAD1, CTNNAL1, DEPTOR, HP, POSTN,
COL3A1

Gene list: LJP005 HT29 24H-PHA-665752-10
